LJP007 MCF7 24H-motesanib-10
Homo sapiens, Enrichr library LINCS L1000 Chem Pert

Set type: genes differentially expressed after treatment with a drug or compound
Resource: https://clue.io/

Up-regulated or higher (35):
ABCC1, ADD3, ADM, AKR1C1, AKR1C2, AKR1C3, ASPH, BEX3, CD9, DDIT4, DUSP4, FKBP5, FOSL1, FZD7, GCLC, GDF15, GSDME, GSTA1, KYNU, LAMA3, MAGEA3, MAGEA6, MXI1, NRIP1, PRDX6,
RPL39L, S100P, SDC4, SMAD3, SMNDC1, SPRY2, SQSTM1, TIPARP, VAT1, XIST

Down-regulated or lower (43):
SLC25A14, GNAQ, TSPAN13, HOXC6, PROM1, SLC46A3, C3, KIT, PDZK1, EFNB2, TOX3, ARHGDIB, ESR1, HOXC10, HEBP1, ASCL1, COL18A1, AGT, G0S2, GHR, ADCY1, LEPR, DDX3Y, AGR2, PXMP2,
TFPI2, TFF3, EFHD1, ISOC1, SLC4A4, CX3CR1, TFF1, PTGS1, IGFBP5, MINDY1, ITM2A, PNMA2, NRN1, MRPS16, BASP1, USP14, FKBP1B, S100A7
